# (S)-Crizotinib_SW 900

Organism: Homo sapiens
Source: Harmonizome dataset Tahoe Therapeutics Tahoe 100M Perturbation Atlas
Set type: drug perturbation
Association: gene-drug perturbation associations by differential expression of gene following drug perturbation
Measurement: gene expression by RNA-seq

(S)-Crizotinib perturbation in SW 900 cell line (Tahoe Therapeutics)

Increased expression (100):
GBE1 SCD P4HB VEGFA PLIN2 NAMPT NPM1 CD109 HSP90B1 CENPF P4HA1 GOLGA4 SUCO RBPJ PHLDA1 PLOD2 SEC23A TXNIP AKAP9 ESYT2 AKAP12 ENO2 LOC102724023 HMGCS1 FTH1
COPA STC2 NDRG1 YWHAZ HSP90AB1 IBTK UBA6 INSIG1 TTC3 SEC31A BIRC6 PCBP2 BLZF1 ELL2 ACBD3 FDPS SCFD2 FAM13A POTEF PICALM RPS6KC1 BNIP3L AKAP13 ATP2B1 GPC6
ZFP36L1 TMF1 EZR AFDN ZCCHC7 LDHA RTN4 ARF4 SLC2A3 MBNL1 ZNF292 RAB6A MRPS6 GOLPH3 APLP2 TBC1D8 CCNL1 RSF1 NUP58 MAPKAPK2 INSIG2 ADIPOR2 RNMT CALU MORF4L2
COG5 ADAM17 SEC24A EPRS1 TM9SF3 SRP54 HDGF TES TPM3 WDFY2 TOP2A CARD16 PTPN14 RAB18 BCLAF1 LCOR PDXDC1 KDM6A HSP90AA1 FOSB MSN HSPA9 PAPOLA COG6 FOSL1

Decreased expression (100):
- PTGS2 (prostaglandin-endoperoxide synthase 2)
- FN1 (fibronectin 1)
- NRG1 (neuregulin 1)
- CYP1B1 (cytochrome P450 family 1 subfamily B member 1)
- HMGA2 (high mobility group AT-hook 2)
- GLIS3 (GLIS family zinc finger 3)
- HLA-B (major histocompatibility complex, class I, B)
- CANX (calnexin)
- HNRNPA2B1 (heterogeneous nuclear ribonucleoprotein A2/B1)
- SQSTM1 (sequestosome 1)
- TMSB10 (thymosin beta 10)
- TPT1 (tumor protein, translationally-controlled 1)
- VCL (vinculin)
- ASPH (aspartate beta-hydroxylase)
- INTS6 (integrator complex subunit 6)
- FNBP1 (formin binding protein 1)
- PTMA (prothymosin alpha)
- EXT1 (exostosin glycosyltransferase 1)
- RPL26 (ribosomal protein L26)
- RPS21 (ribosomal protein S21)
- AEBP2 (AE binding protein 2)
- RPS24 (ribosomal protein S24)
- RPS19 (ribosomal protein S19)
- IER3 (immediate early response 3)
- FAM20C (FAM20C golgi associated secretory pathway kinase)
- CXCL8 (C-X-C motif chemokine ligand 8)
- TMSB4X (thymosin beta 4 X-linked)
- ARF1 (ARF GTPase 1)
- NCOA7 (nuclear receptor coactivator 7)
- RPL35A (ribosomal protein L35a)
- DNAH5 (dynein axonemal heavy chain 5)
- RPL34 (ribosomal protein L34)
- DDX5 (DEAD-box helicase 5)
- CRK (CRK proto-oncogene, adaptor protein)
- SPIDR (scaffold protein involved in DNA repair)
- POLR2A (RNA polymerase II subunit A)
- IFI16 (interferon gamma inducible protein 16)
- MT2A (metallothionein 2A)
- UGDH (UDP-glucose 6-dehydrogenase)
- TAF1D (TATA-box binding protein associated factor, RNA polymerase I subunit D)
- GNAS (GNAS complex locus)
- B4GALT5 (beta-1,4-galactosyltransferase 5)
- RPL37A (ribosomal protein L37a)
- PLCB1 (phospholipase C beta 1)
- RAB31 (RAB31, member RAS oncogene family)
- RPH3AL (rabphilin 3A like (without C2 domains))
- BASP1 (brain abundant membrane attached signal protein 1)
- H1-0 (H1.0 linker histone)
- HNRNPH1 (heterogeneous nuclear ribonucleoprotein H1)
- STAT1 (signal transducer and activator of transcription 1)
- SDC4 (syndecan 4)
- RIGI (RNA sensor RIG-I)
- RPS29 (ribosomal protein S29)
- MCTP2 (multiple C2 and transmembrane domain containing 2)
- RPLP1 (ribosomal protein lateral stalk subunit P1)
- NHS (NHS actin remodeling regulator)
- LRRC23 (leucine rich repeat containing 23)
- IFI6 (interferon alpha inducible protein 6)
- ITGA2 (integrin subunit alpha 2)
- HNRNPU (heterogeneous nuclear ribonucleoprotein U)
- CAB39 (calcium binding protein 39)
- NPR2 (natriuretic peptide receptor 2)
- PARP14 (poly(ADP-ribose) polymerase family member 14)
- RPS11 (ribosomal protein S11)
- BICD1 (BICD cargo adaptor 1)
- HDLBP (high density lipoprotein binding protein)
- ABCC3 (ATP binding cassette subfamily C member 3)
- FHL2 (four and a half LIM domains 2)
- PALLD (palladin, cytoskeletal associated protein)
- AHRR (aryl hydrocarbon receptor repressor)
- FOXP1 (forkhead box P1)
- RAB1A (RAB1A, member RAS oncogene family)
- ZNF217 (zinc finger protein 217)
- EFNA5 (ephrin A5)
- RPS8 (ribosomal protein S8)
- ACTN4 (actinin alpha 4)
- RPS27A (ribosomal protein S27a)
- TGFA (transforming growth factor alpha)
- RPL31 (ribosomal protein L31)
- HS2ST1 (heparan sulfate 2-O-sulfotransferase 1)
- OGA (O-GlcNAcase)
- PELO (pelota mRNA surveillance and ribosome rescue factor)
- SMAD3 (SMAD family member 3)
- IFI27 (interferon alpha inducible protein 27)
- AHNAK (AHNAK nucleoprotein)
- DUSP16 (dual specificity phosphatase 16)
- RPL37 (ribosomal protein L37)
- SDCBP (syndecan binding protein)
- RAD21 (RAD21 cohesin complex component)
- CUX1 (cut like homeobox 1)
- NABP1 (nucleic acid binding protein 1)
- WTAP (WT1 associated protein)
- WSB1 (WD repeat and SOCS box containing 1)
- ACSL4 (acyl-CoA synthetase long chain family member 4)
- STAU1 (staufen double-stranded RNA binding protein 1)
- VIM (vimentin)
- CHST15 (carbohydrate sulfotransferase 15)
- LY6E (lymphocyte antigen 6 family member E)
- LRMDA (leucine rich melanocyte differentiation associated)
- TUFT1 (tuftelin 1)
